Organism: Homo sapiens
Source: Harmonizome dataset LINCS L1000 CMAP CRISPR Knockout Consensus Signatures
Set type: gene perturbation
Association: gene-gene associations by differential expression of gene A following perturbation of gene B
Measurement: gene expression by L1000 assay

Increased expression (250):
HSPA1A, SNAP25, SERPINA1, KYNU, IRS2, NPY, KRT7, PCP4, ABAT, CYP1B1, GPX3, CLU, MSMB, COCH, NEFH, MAFB, NUPR1, C3, CXCL13, CSTA, FGG, AHSG, ALB, KRT14, SCGB2A1,
APOA2, EPCAM, CRYAB, SYNGR3, MSLN, VEGFA, RTN1, CD9, CNPY3, FN1, CP, LDOC1, XPO7, HSPB1, KRT18, GUCY1A1, SYT1, SERPINF1, LBH, NEU1, PBX3, SERPINA5, GREB1, F5, TIMP3,
ASS1, COG7, HOMER2, GNMT, CDH1, STK26, TRAPPC3, COQ8A, CCN2, BTG1, L1CAM, C5AR1, ZBED2, SNHG32, MAL, HSPB8, KLK2, CXCL9, KCNK3, INHBA, G0S2, PTN, RET, TMOD1, KLK3,
VTN, BAG3, GADD45A, WASHC4, ADCY1, CCL19, WDR45, F3, CXCL10, AZGP1, DEGS1, VPREB1, ENPP1, SH3TC1, TNNT1, CDKN1A, ITIH3, OXTR, KDM5A, NCOA3, GNPTAB, AMBP, AHNAK2, WT1, MXRA7,
CXCL11, MXD4, COL11A1, SORBS2, CYP2E1, NEFM, DDIT3, ARG2, APOH, ICAM1, CHGB, SLC18A1, DEFB1, F7, SLPI, RPS4Y1, PEG10, PIK3IP1, SERPINA6, DKK3, PSAP, SYBU, SERPINB8, AKR1C2, DNAJB2,
TMEM131L, SERPINC1, AGT, FOLR1, VCAN, CLDN1, NKX3-1, SLC38A1, TCAF1, PDGFC, MAP1LC3B, ADGRE5, RAI2, OSBPL8, NOS3, H2AZ2, RAMP1, FGA, LAMC2, NPTXR, MAP9, PHLDA2, HSPA4L, POLR2D, RBM34,
ORM1, FGB, BUD31, ISCU, SUGCT, TBC1D8, CD86, TACC2, LYRM4, PAH, SYNE3, TPD52L1, ITGAV, ST3GAL6, OFD1, NVL, BTG2, ARHGEF3, ROBO1, SLC19A2, STAG3, PHYH, ACSL1, HSPA6, SNAP91,
NSG2, INHBE, TREM1, SGCG, PEBP1, PQBP1, SFRP4, CCL21, SPRED2, ALDH4A1, RAP1GAP2, CCR7, AOPEP, RAB29, APOM, CHRDL1, VSNL1, CHKB, COBLL1, DNAJC6, GABARAPL1, ATP6V1B2, ITPR1, NSDHL, NBEA,
RAD51C, HSD17B6, CNPPD1, INPP4B, YPEL5, QPRT, SMS, CAMTA1, ARG1, ITIH2, FTH1, RFTN1, RAB17, ABCA3, SERPINB7, SCNN1A, LMCD1, CLGN, ARHGEF10, PEA15, NMNAT2, MEF2A, IDI1, FLRT3, DSP,
TACSTD2, MTCH1, ATG101, DDA1, RRAD, MACO1, ATP6V1B1, UGT2B4, TGM2, FHL1, HMOX1, HAGH, PXDC1, TTN, PDLIM5, HGD, TM7SF2, GPR183, SLC2A6, SPTAN1, STEAP3, MFAP5, ACTA1, ZFHX3, TNS1

Decreased expression (250):
MBOAT7, FABP5, OLFM4, KRT20, MDFIC, HPGD, CLCA1, AKR1B10, LGALS13, BMP4, SRGN, CXCL14, DUOX2, GATM, GJA1, SERPINE2, LGALS4, FABP4, TFF3, EDN3, MUC2, CEACAM1, GPA33, KCNJ2, SPINK1,
JCHAIN, ACSL5, PTCH1, SI, RNASE1, FSTL1, TPD52, FCGBP, HOXB7, PSMD10, ATP10B, DEFA5, RHOBTB3, PPARG, COL3A1, MALL, MEP1A, CDH17, NRN1, CEACAM5, CEACAM6, F2RL1, SCD, GCG, REG3A,
PRKD3, TYRP1, CASP10, POLE2, ZDHHC6, SRC, SPINK4, LAMA4, ADORA2B, IKBKE, CASP2, SLC26A3, DHRS11, ABCA8, PPA2, SEPTIN10, GCNT3, LGALS1, CYTL1, CLEC2B, GALNT12, BTNL8, CCP110, BHLHE41, NTS,
PI3, EPS8L3, TM4SF20, CHAC1, SST, PRDX2, ACADM, FNDC3B, CA12, REG1B, CD320, FUT8, RPS6KA5, CSF2RB, GUCA2A, DLGAP5, PLPBP, LCN2, MTMR11, SLC12A2, FOXF2, ADD3, FGFR3, HBB, NELL1,
IFITM2, GALC, DMBT1, IFITM1, MMP12, CLCA4, HNRNPL, BMX, MARCKS, HSD17B2, CXCL6, PMP22, CHP2, HK2, LMNB1, ADM, SLC7A1, DHRS3, CD209, SULT1B1, FAM3C, APOBEC1, WLS, BST2, AOC1,
HEPH, UGT2B17, OIP5, PDGFRA, CD34, MUC13, TNPO1, SREBF1, CEACAM7, GPX2, CTSZ, NDNF, DEFA6, TNFRSF17, PDZD8, ANXA10, TMX1, NDN, SLC6A8, BTBD3, PLAT, MFAP2, FOXF1, PIP5K1B, SEL1L3,
CA2, SPINK5, FZD6, ASPA, EFEMP1, NPR3, DOCK9, BUB1, ERBIN, IL13RA2, PPP1R14D, RNF186, ID2, ZDHHC13, SEPTIN11, CRABP2, PBX1, UBE2M, IGFBP4, ACP6, USH1C, DHRS9, SLC10A2, GALNT10, ZEB1,
PCK1, CLIC5, COL6A1, PLXNC1, ERAP2, ADAM19, MTRR, CAMP, ITGA6, LTBP1, SLC4A4, SLC16A1, PGAM1, PDE8A, PRKAR2B, NEIL3, GSTA1, CPA3, EFHD2, CLC, TMEM164, PELI1, NDUFB6, GNAI1, NID2,
SEMA6A, REG1A, GUCY2C, COMMD8, PCSK5, RUNX3, MMD, NXT2, BMI1, TST, CISH, SRPX2, HNRNPH1, TMC5, ARHGAP32, ZG16, ARHGDIB, AKR7A3, HSPA2, LASP1, CCNB1, CTSS, INSIG1, MEP1B, PRKACB,
FAR2, COL1A2, POLR2I, PRELID3B, SPRY2, IMPA2, PRODH, XIC, MYBL1, SLC28A2, DDX60, TSKU, PIGR, RASIP1, SLC25A24, HAS2, OSBPL1A, VPS35, DDHD2, TCEAL9, MMRN1, LY96, HADHA, SUB1, MOXD1

Gene set: ABCC9
ATP-binding cassette, sub-family C (CFTR/MRP), member 9. The protein encoded by this gene is a member of the superfamily of ATP-binding cassette (ABC) transporters. ABC proteins transport various molecules across extra- and intra-cellular membranes. ABC genes are divided into seven distinct subfamilies (ABC1, MDR/TAP, MRP, ALD, OABP, GCN20, White). This protein is a member of the MRP subfamily which is involved in multi-drug resistance. This protein is thought to form ATP-sensitive potassium channels in cardiac, skeletal, and vascular and non-vascular smooth muscle. Protein structure suggests a role as the drug-binding channel-modulating subunit of the extra-pancreatic ATP-sensitive potassium channels. Mutations in this gene are associated with cardiomyopathy dilated type 1O. Alternative splicing results in multiple transcript variants. [provided by RefSeq, Apr 2011] (NCBI Entrez Gene Database, 10060)
Link: https://ncbi.nlm.nih.gov/gene/10060
